Gene list: CPC006 A375 24H-parthenolide-20.0
Species: Homo sapiens
Database: Enrichr library LINCS L1000 Chem Pert
Set type: genes differentially expressed after treatment with a drug or compound
Resource: https://clue.io/

Up-regulated or higher (233):
YME1L1, HSP90B1, ARC, DNASE1L2, MAP4K1, CYP4A11, TMT1A, IGHM, SULT1E1, ATP6V0A2, FBXO9, NRIP3, PLCE1, SPOCK3, NPHS1, CCDC59, LMCD1, CTBP2, AP2S1, TGOLN2, CCNK, ITGB2, ERG, SMYD3, PTPRF,
DTNB, C11orf71, DYSF, LAP3, PRPF18, ZNF492, MLEC, SLC25A13, NUDT21, DTNA, PRAMEF11, SLC27A3, EXOSC4, COPZ2, MAPRE3, PTPRD, HSPG2, ATP1B1, ERO1A, NPTX1, DOCK6, OR7A5, NR0B2, CLN8, ZNF362,
ABI2, IFNGR1, ALDH3A1, PSMD10, RBKS, AASS, LDAH, PPFIBP2, KDM3A, DDX31, TALDO1, CHD8, GSTA3, NPR2, GJB3, RENBP, CEP104, PYY, MAPK1IP1L, IVD, HSPH1, CYP51A1, CLEC16A, PCNA, DSG2,
AKAP8L, PGAM1, TAF4, ATXN2L, NFKBIB, ATP5MJ, HNF4G, ITM2B, BZW1, PTPN21, PPP2R3A, TJAP1, HACL2, CAPN10, HMGA2, ALG12, PPP2R3B, OGFOD1, REG1CP, NPY, BTF3P11, IPO13, PCBD1, MYCBP2, LOX,
TGFBR1, TANC2, MPP3, KCNQ2, IQCH, AMPH, CAP2, TM4SF1, KIF18B, DDX39A, CSF2RA, TCP10L3, WASHC3, POLR2E, HOMER2, CPD, SUV39H1, CAB39, HUNK, CALU, NR0B1, SYT12, BSPRY, PIH1D1, NRIP2,
EN1, PHGDH, VAMP4, TGFB2, ODR4, DICER1, CXCR5, HSPA1L, GUCA1A, JPT2, PPIA, DTX2, ABCF2, TMEM106C, RASGRP2, ZNF84, ZNRF4, PGGT1B, FAH, ITGB3, KIAA0040, COIL, COLQ, PAGR1, TFAP2A,
CCND2, KIF3B, CHRNG, FNBP1, ADAMTS8, GRHPR, ACD, GULP1, ARHGAP35, RELB, OGT, HERC6, PWP1, ZFAND5, CCDC6, NREP, CCKBR, CHML, CXCL2, CDC14A, PATJ, BRD3OS, ICA1, HAVCR1, ZNF839,
HEMK1, ITGB1BP1, HUS1, MSX1, MYCBP, FOXC2, WWC2, CCR9, QPCTL, RETSAT, CHAC1, MELK, CD44, NOX1, DBI, UTP14A, ALDH4A1, DVL1, LMX1B, NPTN, TCF3, MPZL1, ARSD, COPS8, H2BC4,
MARS1, CEP76, ABCD3, ELF5, POU5F1P4, AFF1, EI24, NPR1, KLHL26, APOE, COPS7B, LIMK1, IL13RA1, FOSL2, ADAMTS7, APOOL, SMNDC1, IL16, DMWD, SCYL3, CCDC30, KCND3, TXNRD1, ARHGAP33, POU3F2,
DYNLT3, UBQLN2, TBC1D1, IL6ST, CACNG5, GTF2E2, ABR, PRCP

Down-regulated or lower (230):
EPRS1, MAP4K4, HOXB6, SNHG20, PSME1, ARL4C, COPB2, DENR, CEP97, DLD, HK3, TBP, CD1E, PLSCR1, GPATCH8, C14orf93, ARTN, ECM1, H2BC8, CCDC88A, KDSR, PSMG1, CASKIN2, TRIM2, ASS1,
FADS3, DYNLL1, BFAR, PEBP1, DIAPH1, PGGHG, AIMP2, BTN2A1, ALDOB, SESN1, ITGB3, CDK2, ABHD5, FAM216A, MEF2C, GAB2, HFE, DHRS12, KEAP1, CALR, STK10, TMEM268, GRB10, PPIG, ADAM20,
ATP5MG, ASAP3, DLK2, ARMC9, TOR1A, EXOSC5, CYP1A1, CDK10, RPS6, HDGFL3, ARHGEF2, BTC, ADRB3, ELAVL4, EP300, JUN, ASMT, CRB1, CNPPD1, ZNF451, UFM1, GUK1, CR2, DSP, CLDN7,
ABCC3, ATP9A, CASQ2, BABAM2, CMAHP, DOK2, ATXN7L1, TMEM259, NDUFS3, CHRNB1, CSNK2A1, DNAH3, ATP6V0E1, CCL18, AKTIP, FN1, DHRS7B, OR10H1, BRD3, FIS1, CPS1-IT1, GNAT1, FGA, EMP1, EXT2,
CASP2, TNFRSF4, GH1, ADCY2, FLT1, HDLBP, MFSD1, BCAT1, FZD7, CEP85, ATP6V0A2, AQP1, HBB, FXR1, DCAF7, DCK, CLCN7, DHX9, RC3H2, ASIC4, FN3K, TSPOAP1, CREB1, EVA1B, ATF7IP,
KIAA0753, CABIN1, RNH1, NR2F6, RRP8, RTN2, BID, CENPN, ECEL1, FAM193A, RPL23AP7, TIGAR, ACTN2, BTG2, SUGCT, HGS, NOP14-AS1, AKAP1, CHIT1, CMA1, TLE1, HSP90AB1, HADHB, CD84, CSPG4,
SDHAF3, EHD1, EFS, ARID1A, CALM3, ARID5B, NTRK2, ZMYM2, ARPP19, CPS1, FBN2, ETS2, CTNNA1, CD69, ING1, CDC14B, CDC25A, CPNE6, SKP1, PLS1, INF2, AKAP10, CD81, CDK19, CCDC144A,
ESRRA, GABPB1-IT1, KIT, CADM1, CEP57, TP53BP1, ARL3, ACSL3, CLMN, ETF1, DNAH17, CD4, ARPC4, BCR, CENPM, KCNN2, DHX29, REX1BD, CSGALNACT2, CLDN18, B9D1, ITGAE, CGREF1, SLC1A4, DUSP22,
HSD17B12, RMC1, CLIC4, CACYBP, AHNAK, SHC1, AP4E1, HS3ST1, ST3GAL5, GHR, ARHGAP33, CCL11, CEBPD, CDX4, CARD10, CALM1, AKR1C1, BEGAIN, PNLIPRP2, ANXA7, CLEC10A, ST3GAL6, NIBAN1, AKT3, PMPCA,
CD27, NPRL3, B3GALT2, IDH2, ANKRD12
